Lapatinib ditosylate_HT-29
Homo sapiens, Harmonizome dataset Tahoe Therapeutics Tahoe 100M Perturbation Atlas

Lapatinib ditosylate perturbation in HT-29 cell line (Tahoe Therapeutics)

Set type: drug perturbation
Association: gene-drug perturbation associations by differential expression of gene following drug perturbation
Measurement: gene expression by RNA-seq

Increased expression (100):
EXT1, ATXN1, SAMD12, TPT1, INTS6, HIVEP2, IGF2BP2, EXPH5, ADARB1, SLC12A2, RPS12, NCEH1, RPS3, TLE4, CCSER1, PRKN, MBNL2, ZSWIM6, PELI1, FOSB, FBXO32, SEMA4A, AFF1, ABTB2, SHROOM3,
RFX2, RASEF, TMC5, PTPRK, FRY, RPL13A, PDE4D, BACE2, IGF1R, FAM13A, TUFT1, RERE, RPL26, SIK3, EMP1, EEPD1, EZR, NEBL, CRIM1, LCN2, IMMP2L, NEDD4L, WLS, ITPR2, NT5DC3,
RND3, SYNE2, ARHGAP42, C3orf52, TNS1, NFKBIZ, DNAH5, SPTBN1, PROM1, EFNB2, SMYD3, IFRD1, EPAS1, APLP2, IVNS1ABP, FHIP1A, MCU, ERN1, YAP1, MGAT5, ATF3, ARL15, CEMIP2, ATOSA, KANSL1L,
YPEL2, SLC22A23, BCL6, RFLNA, ATP2B1, TMEM45B, MPZL3, ANKH, LMO7, FHL2, PARD3B, SIK2, ARRDC3, SGMS2, FOXO3, RPL11, NEDD9, HOXB3, WEE1, IRS2, HOMER1, GIPC2, PCBP2, SBF2, SHB

Decreased expression (100):
- PTMA (prothymosin alpha)
- HSP90B1 (heat shock protein 90 beta family member 1)
- ST3GAL1 (ST3 beta-galactoside alpha-2,3-sialyltransferase 1)
- HSPA5 (heat shock protein family A (Hsp70) member 5)
- LAMA4 (laminin subunit alpha 4)
- RAD21 (RAD21 cohesin complex component)
- ATP1B1 (ATPase Na+/K+ transporting subunit beta 1)
- KRT18 (keratin 18)
- TMSB10 (thymosin beta 10)
- TXNRD1 (thioredoxin reductase 1)
- RPLP1 (ribosomal protein lateral stalk subunit P1)
- FTL (ferritin light chain)
- PDIA3 (protein disulfide isomerase family A member 3)
- WASF2 (WASP family member 2)
- GAPDH (glyceraldehyde-3-phosphate dehydrogenase)
- ANXA2 (annexin A2)
- RPS6 (ribosomal protein S6)
- HSPD1 (heat shock protein family D (Hsp60) member 1)
- CANX (calnexin)
- MYH14 (myosin heavy chain 14)
- LYZ (lysozyme)
- AHNAK (AHNAK nucleoprotein)
- B4GALT5 (beta-1,4-galactosyltransferase 5)
- KRT8 (keratin 8)
- S100A6 (S100 calcium binding protein A6)
- CD55 (CD55 molecule (Cromer blood group))
- YWHAZ (tyrosine 3-monooxygenase/tryptophan 5-monooxygenase activation protein zeta)
- PGK1 (phosphoglycerate kinase 1)
- ABCC3 (ATP binding cassette subfamily C member 3)
- FTH1 (ferritin heavy chain 1)
- HDLBP (high density lipoprotein binding protein)
- CD2AP (CD2 associated protein)
- MKI67 (marker of proliferation Ki-67)
- SLC45A4 (solute carrier family 45 member 4)
- AGR2 (anterior gradient 2, protein disulphide isomerase family member)
- LDHA (lactate dehydrogenase A)
- HSP90AA1 (heat shock protein 90 alpha family class A member 1)
- NF1 (neurofibromin 1)
- PABPC1 (poly(A) binding protein cytoplasmic 1)
- LOC102724023 (glutamine amidotransferase class 1 domain containing 3B)
- LRRFIP1 (LRR binding FLII interacting protein 1)
- LOC112694756 (uncharaterized LOC112694756)
- RRBP1 (ribosome binding protein 1)
- CTNNA1 (catenin alpha 1)
- PKM (pyruvate kinase M1/2)
- PLAUR (plasminogen activator, urokinase receptor)
- KRT19 (keratin 19)
- PATJ (PATJ crumbs cell polarity complex component)
- GARS1 (glycyl-tRNA synthetase 1)
- TAX1BP1 (Tax1 binding protein 1)
- JUN (Jun proto-oncogene, AP-1 transcription factor subunit)
- ASPH (aspartate beta-hydroxylase)
- ENO1 (enolase 1)
- BAIAP2L1 (BAR/IMD domain containing adaptor protein 2 like 1)
- ROCK2 (Rho associated coiled-coil containing protein kinase 2)
- ARHGAP32 (Rho GTPase activating protein 32)
- HM13 (histocompatibility minor 13)
- CENPF (centromere protein F)
- RAB10 (RAB10, member RAS oncogene family)
- HSP90AB1 (heat shock protein 90 alpha family class B member 1)
- THOC2 (THO complex subunit 2)
- EPS8 (EGFR pathway substrate 8, signaling adaptor)
- HKDC1 (hexokinase domain containing 1)
- SEC31A (SEC31 homolog A, COPII component)
- CYP3A5 (cytochrome P450 family 3 subfamily A member 5)
- SLC38A1 (solute carrier family 38 member 1)
- GCNT3 (glucosaminyl (N-acetyl) transferase 3, mucin type)
- TOP2A (DNA topoisomerase II alpha)
- TAF15 (TATA-box binding protein associated factor 15)
- SLC7A1 (solute carrier family 7 member 1)
- ITGB1 (integrin subunit beta 1)
- MMP7 (matrix metallopeptidase 7)
- TMEM123 (transmembrane protein 123)
- ABLIM1 (actin binding LIM protein 1)
- S100A10 (S100 calcium binding protein A10)
- PDIA4 (protein disulfide isomerase family A member 4)
- ACTN4 (actinin alpha 4)
- AKAP13 (A-kinase anchoring protein 13)
- PTPN12 (protein tyrosine phosphatase non-receptor type 12)
- TES (testin LIM domain protein)
- DIAPH2 (diaphanous related formin 2)
- SLC7A11 (solute carrier family 7 member 11)
- PYGB (glycogen phosphorylase B)
- HMGB1 (high mobility group box 1)
- TM9SF3 (transmembrane 9 superfamily member 3)
- COPB1 (coat protein complex I subunit beta 1)
- TPM4 (tropomyosin 4)
- FLNB (filamin B)
- ITGA6 (integrin subunit alpha 6)
- DCBLD2 (discoidin, CUB and LCCL domain containing 2)
- IQGAP1 (IQ motif containing GTPase activating protein 1)
- GOLGA4 (golgin A4)
- TM4SF4 (transmembrane 4 L six family member 4)
- GFPT1 (glutamine--fructose-6-phosphate transaminase 1)
- KLK10 (kallikrein related peptidase 10)
- MUC5AC (mucin 5AC, oligomeric mucus/gel-forming)
- ACTG1 (actin gamma 1)
- SRRM2 (serine/arginine repetitive matrix 2)
- CLTC (clathrin heavy chain)
- MAL2 (mal, T cell differentiation protein 2)
